Organism: Homo sapiens
Source: Harmonizome dataset Carcinogenome Chemical Perturbation Carcinogenicity Signatures
Set type: small molecule perturbation
Association: gene-small molecule perturbation associations by differential expression of gene following small molecule perturbation
Measurement: gene expression by L1000 assay

Increased expression (23):
NUDT9, ADRB2, CEBPD, PNKP, LOC122526780, NOSIP, SFTPB, ADO, EPHA3, HOXA10, CHMP6, UFM1, STK10, VGLL4, HSPA1A, STXBP2, PRR15L, GPATCH8, IKZF1, TREM1, LPAR2, CD40, EGF

Decreased expression (22):
TARBP1, SLC7A5, TLR4, KDM3A, TSPAN4, CCNB2, IARS2, VAT1, HSPB1, LDHD, HERPUD1, LSM5, PEG10, PRPF4, TLCD3A, GARS1, GNAS, ZNF586, NCAPD2, UBE2C, ITGB1BP1, NT5E

Set: CRCGN010_HEPG2_24H:P14
(s)-cyano(3-phenoxyphenyl)methyl (1r,3r)-3-(2,2-dibromovinyl)-2,2-dimethylcyclopropanecarboxylate 10.08 um perturbation at 24 h in HEPG2 (Carcinogenome)
